Organism: Homo sapiens
Source: Enrichr library RummaGEO DrugPerturbations 2025
Set type: genes differentially expressed after treatment with a drug or compound
Resource: https://rummageo.com/

Up-regulated or higher (580):
MYO1B HADH TPI1 NSD2 KIF2C HIRIP3 SF3B2 CLVS1 CCT7 CSTF1 ANXA6 STIP1 HNRNPC POLR1E SUV39H1 DRP2 TIMELESS POLR3K SLC25A3 RFC2 SF3A3 RPL7L1 MDGA2 ERAL1 VTA1
ANKLE1 S100A2 TEAD4 RUNX3 NETO2 METTL3 MPG CEP85 RSU1 NUP188 AURKA UTP14A VCL FOXF2 KIF20A NOP56 SYK PDE7A MRPL58 TUBA4A NAV2 WRAP53 TRMU OLR1 PM20D2
HAPLN1 TMEM176A TACC3 RBMX UTP4 FAM216A SRSF1 GPRIN2 NCOR2 LGALS1 SNAPC1 FANCI ENO3 TRIT1 PDCD11 GBP1 HAUS8 SACK1D ELOA RPS7 WDR1 MYOF UHRF1 C1orf210 CEP72
COL25A1 MYL12B PDLIM5 FCGR1A CNTROB GEMIN5 PDSS1 BCL2L12 DKC1 LSM4 PRPF4 FLG RFC3 KIF23 NUDT1 ILF2 CNN2 RPS21 RPSA ALX4 DDX39B RNF121 PABPC4 RRM1 MTHFD1
ZBED4 ANKRD33B KIF4A EDN2 PCDHGB5 GINS4 ACOT7 NUP98 SNRNP40 PORCN CDCA3 MTOR HS6ST1 TARDBP TUBB4B CCND3 ZMYND12 FOXM1 MRPL21 DDIAS CDCA8 COL17A1 CCT5 FEN1 PNN
RASSF1 ZMIZ1 RTKN2 PKN3 ZNF530 PYDC1 SNRPG MRTO4 DBF4B TAF15 ABCB1 HYI RPL32 SNRNP25 ERCC2 ANXA1 MRC1 SLC43A3 EIF2B3 DNMT1 ANKRD54 PXMP2 JPT1 PIMREG CDC25A
LONP1 ACTG1 CDCA5 HROB ILKAP TSPAN2 GNB1 SEPHS1 ANLN INCENP KIF22 NME1 FAM120A GRPEL1 EIF3B GOT2 RPL41 ANAPC15 CHAF1A DTYMK HNRNPK SLIT2 NTF3 NOP16 PDLIM1
NCAPD2 POLH RPL12 CAP1 FBN2 PPIL1 EPHB4 PKMYT1 MAD2L2 FANCA MRPL24 URB2 CATSPERT NEK6 RPIA NOM1 TRA2A ELAC2 EIF4H NIFK LHFPL6 YWHAE SAE1 RPS8 SPECC1
NPAS4 TPM1 OR7D4 CEBPA CDC45 MCM7 NUDC COX5A HNRNPAB TRIM59 CTPS1 HMGN2 E2F1 ST3GAL5 IFT122 SKA1 HAUS7 ATAT1 LRR1 GPATCH4 TOP3A TRIP13 ZNF695 POLE3 DNAJC5
CDC20 ARL6IP1 IQGAP3 KIFC1 ACRV1 POC1A PAAF1 NAT10 HNRNPL ESYT3 TMEM176B FLNB CHD1L AHNAK MTA2 GLI3 MCM4 KIF18B PTDSS1 EIF4A3 CCNB1 TCOF1 LACTB SULF2 RANBP1
SOD1 PSRC1 FUS TRMT44 SNRPA KIF5C VPS45 CASC3 RAN EMC8 TUBB C21orf58 DCLRE1B SAAL1 BANF1 SNX32 HNRNPA1 DDX39A CERKL METTL1 TUBGCP4 ODF2 PRMT5 GLYR1 PAICS
MAZ EBNA1BP2 SVEP1 KAZN FANCD2OS EXOSC2 VANGL1 MYL12A HSPD1 RNASE7 MRPL11 SAPCD2 NBPF19 TROAP PCDHAC1 TUBB6 AMOTL1 CIP2A TK1 PPM1G MYL6 DHODH EIF4A1 KPNB1 LPL
HDAC1 PRPS1L1 C1QBP ANKRD52 PRC1 SUN2 FBL BZW2 PPP2R5D POLR1B LRIG1 EEF1B2 DCPS CCL2 PRPF19 HMMR KARS1 BIRC5 POLR1G ZWINT MCTP2 FRMD3 EFEMP1 PRDM15 CCT3
USP32 RCC1 CDH13 TMEM74B RAD54L EXOSC10 CKS1B OSBPL5 RPL3 FBLN5 SUSD2 DHX15 GLRB ASF1B WDR74 IMPDH2 SNRPB PTMA RANGAP1 E2F8 PDAP1 HMBS RPL14 KRT9 SPC24
SEZ6L MRPL37 TIPE1 RBM3 SMC1A ITGB2 ATP5MC1 ZNF778 EME1 PPIF MRPL32 HSP90AB1 FAF1 PGAM5 RNPS1 TRIM14 FANCG RNASEH1 SLC25A15 XRCC2 ADCY1 CENPM NF2 TTF2 QTRT2
PHF5A EWSR1 RCCD1 MEX3A TIMM21 MAP3K1 GINS2 UBE2I EDN1 LMNB2 PHF19 CAPN2 LIMA1 PSMA7 BRD9 RAD51 CSTF2 PDGFB FTSJ1 RUVBL1 MB21D2 DNAJC6 CCT6A CHD4 CLN6
NAALAD2 FFAR1 PTCHD3 KPNA2 ANAPC7 PHB2 C5orf46 TUBG1 SSX1 PLK1 MAP4K1 PSMC3IP RNF26 S100A14 TUBA1B DHX9 TSEN54 RNASEH2A AATF ADSL TJP2 MCM5 RFWD3 NSUN2 RFC5
WDR62 VPS72 PPIA KBTBD8 EXOSC9 NOD2 LAS1L HNRNPM HDGF PIP5K1A GTSE1 INAVA SLC25A19 PINX1 TSR1 CDC25B BCCIP RPL35 CALM3 KIF24 MYBL2 PNO1 ABL2 VARS1 EIF2B5
CACNG4 WDR3 HNRNPUL1 TCP1 SRSF2 PRELID1 CENPP OXCT1 CDCA4 PSMC3 POLE SNRPC PHLPP1 MYO19 AUNIP CS DPF1 TAGLN2 PFAS UBE2S ADAMTS6 SRSF7 AURKB ZNF736 RFT1
TOE1 PA2G4 PPIH PDZRN4 HAUS5 NDUFA9 ZNF714 TPM4 CHTOP ARMCX4 CCNF CCT2 PLK2 POLE2 PRKDC NR1H4 GPR78 YBX1 GINS1 XRCC1 ALDH1B1 CENPO MCCC1 PITRM1 BMP4
MCM3 H3-3B POLA2 LYPD1 HNRNPH1 VDAC1 RRM2 DDAH1 IQCC UBE2N MACROH2A1 TIAM2 GRIN2B POLR1A SUCLG1 TIMM23 GNG14 CALM1 PPP5C TMEM225B PRIM2 SMIM29 RPL10A ESPL1 ELAVL1
RPL7A CORO1C UBE2G2 UBE2C SDHB ATP5MG SNRPD2 MYLK2 TRAM2 SH3D19 TGIF2 NUP88 PSMD2 WDR5 TRAIP CHAF1B ANAPC1 LSM2 MXD3 SHPK CORO1A ST6GALNAC2 XRCC6 ZNF207 SUN1
FKBP4 SPAG5 GHSR PTPRQ PCNT NES U2AF1 PTCD3 TUBA1C ACSS1 CBFA2T3 PPM1D RACGAP1 URB1 GTPBP4 TNPO2 APOBEC3B TIMM10 PNPT1 REEP4 NUP85 PRKAG2 SLC25A21 SSRP1 SRSF3
CLSTN1 FIRRM IGFBP6 DLST POTEF

Down-regulated or lower (310):
ABHD17C, ABHD2, ABHD4, ABHD6, ACD, ADAM17, AGAP2, AGBL1, AGXT, AIG1, AKAP13, ALPK1, ANK2, ANO10, ANXA7, APOD, APOL1, ARHGAP24, ARHGEF3, ARR3, ARSG, ATP6V0D2, ATP6V1C1, ATP6V1E1, B3GNT9,
B4GAT1, BCAS3, BCL11B, BEX2, BORCS5, BTN3A1, BTN3A2, C11orf71, C17orf100, C5AR1, C9orf72, CA12, CARD16, CBR1, CCDC9, CCKAR, CDH5, CERS1, CERT1, CHST15, CIMIP2A, CLIP3, CMIP, CMTM8, CNOT10,
COMMD7, CPB1, CREB5, CRYBA4, CSTB, CUL7, CXXC1, CYB561, CYBRD1, DBNDD2, DCC, DDIT4L, DEPTOR, DHRS7, DHRSX, DHX40, DHX58, DIRAS3, DNAAF9, DNAJC16, DNASE2, DOCK9, DRC9, DUSP4, DYNLT4,
ECH1, EEIG1, EFHD1, ELFN1, ELOVL7, ENTPD4, ERP29, EXTL3, FABP3, FAM171A2, FBXL15, FCGRT, FGF10, FGF13, FGFBP2, FICD, FLII, FLRT3, FMNL3, FNDC4, FOXL2, FTH1, FYCO1, FYN, GAB2,
GALNT15, GID4, GLDN, GNB5, GNPDA1, GOLGA2, GOLGA8B, GORASP2, GPAT3, GPR153, GPR157, GPR158, GPR179, GPR37, GRIA1, GSDME, GSTA4, H6PD, HEXA, HEY1, HIP1R, HMGCR, HMOX1, HOXB4, HSD17B14,
HSDL1, HTR7, IAPP, IDNK, IFI44L, IFIT2, IFIT3, IFT43, IFT70A, IL1A, IL2, INAFM1, IQSEC3, ISG20, ITGA6, ITM2C, ITPRIPL2, JOSD1, JUN, JUND, KAZALD1, KCTD18, KDSR, KIF13B, KLF11,
KLF3, KRT3, KY, LAMP1, LDHD, LDLR, LGALS9C, LILRA6, LINGO2, LIPG, LONRF1, LPAR3, LRATD1, LRIG3, LRRC32, LYSET, MACROH2A2, MAGED1, MAGED2, MANSC1, MAP1LC3A, MGLL, MOCS3, MTHFR, MYO15B,
MYO1E, NBPF11, NDUFAF1, NEBL, NGRN, NPC1, NPC2, NUPR1, OCEL1, OCLN, ORAI3, OST4, OTX1, PAPSS2, PARP14, PCDHA10, PCDHA3, PCDHGA6, PCSK9, PDIA2, PDK3, PDP2, PGGHG, PHC1, PIH1D2,
PIK3IP1, PLEKHG1, PLPP5, PMEPA1, POC1B-GALNT4, PPIAP59, PPIC, PPM1M, PPP4R4, PRB2, PRKAR2B, PROB1, PRXL2A, PTGER1, RAB31, RASD1, RASL11A, RCAN2, RELL1, RHOQ, RNASE4, RNF13, RNF185, SAT2, SCD,
SCGB1D1, SDR42E2, SEL1L3, SELENOS, SEPHS2, SERF2, SERINC3, SH3PXD2A, SHFL, SHLD1, SLC12A6, SLC15A4, SLC16A13, SLC17A5, SLC2A10, SLC33A1, SLC35H1, SLC44A3, SLC48A1, SLC49A4, SLITRK6, SMLR1, SMPDL3A, SNTB1, SNX9,
SORCS1, SPATA7, SPIRE2, SPRY4, SRD5A3, STAT2, STAT5A, STOML3, STS, STXBP1, SUMF1, SUSD6, TACC2, TBC1D4, TBL2, TCN2, TEX12, TEX46, TGFA, THTPA, TLCD1, TLCD2, TM4SF19, TMCC3, TMEM140,
TMEM204, TMEM260, TMEM35B, TMEM63A, TMIE, TNFRSF21, TP53RK, TPBG, TPD52L1, TPRG1L, TRANK1, TRIM16, TRIM2, TRIM39, TSC22D3, TSPAN33, UBAC2, UNC13A, UNC45B, USP54, VGLL4, WASHC2A, WASHC2C, WIPI1, WLS,
YIPF1, YPEL3, ZBED3, ZBTB47, ZFAND4, ZNF224, ZNF471, ZNF517, ZP4, ZXDA

Set: GSE111247 11 V 10 TEMOZOLOMIDE HUMAN
Study: GSE111247
